# BRD-A20126139_-666_A549_6.0_h_10.0_um

Organism: Homo sapiens
Source: Harmonizome dataset LINCS L1000 CMAP Signatures of Differentially Expressed Genes for Small Molecules
Set type: small molecule perturbation
Association: gene-small molecule associations by differential expression of gene following small molecule perturbation
Measurement: gene expression by L1000 assay

Increased expression (48):
- BST2 (bone marrow stromal cell antigen 2)
- PDLIM1 (PDZ and LIM domain 1)
- ATF3 (activating transcription factor 3)
- RGS2 (regulator of G protein signaling 2)
- ADIRF (adipogenesis regulatory factor)
- F3 (coagulation factor III, tissue factor)
- FERMT2 (FERM domain containing kindlin 2)
- LAMP5 (lysosome associated membrane protein 5)
- S100A8 (S100 calcium binding protein A8)
- KCNK1 (potassium two pore domain channel subfamily K member 1)
- MX1 (MX dynamin like GTPase 1)
- NCF2 (neutrophil cytosolic factor 2)
- MAPT (microtubule associated protein tau)
- PECAM1 (platelet and endothelial cell adhesion molecule 1)
- MT1E (metallothionein 1E)
- EDNRA (endothelin receptor type A)
- APOC1 (apolipoprotein C1)
- S100A9 (S100 calcium binding protein A9)
- GLRX (glutaredoxin)
- TSC22D3 (TSC22 domain family member 3)
- CDC42 (cell division cycle 42)
- 1060P11.3
- RAPGEF5 (Rap guanine nucleotide exchange factor 5)
- RPS6KA2 (ribosomal protein S6 kinase A2)
- TMSB15A (thymosin beta 15A)
- PPL (periplakin)
- SERPINE1 (serpin family E member 1)
- GLUL (glutamate-ammonia ligase)
- EMP1 (epithelial membrane protein 1)
- CAV1 (caveolin 1)
- RGS1 (regulator of G protein signaling 1)
- SLPI (secretory leukocyte peptidase inhibitor)
- DEPP1 (DEPP autophagy regulator 1)
- ZFP36 (ZFP36 zinc finger CCCH-type)
- ALCAM (activated leukocyte cell adhesion molecule)
- KLF9 (KLF transcription factor 9)
- SLC31A2 (solute carrier family 31 member 2)
- GADD45B (growth arrest and DNA damage inducible beta)
- FKBP5 (FKBP prolyl isomerase 5)
- HBB (hemoglobin subunit beta)
- ZBTB16 (zinc finger and BTB domain containing 16)
- MAOB (monoamine oxidase B)
- LPL (lipoprotein lipase)
- LGALS1 (galectin 1)
- DDIT4 (DNA damage inducible transcript 4)
- PER1 (period circadian regulator 1)
- NFKBIA (NFKB inhibitor alpha)
- KLF5 (KLF transcription factor 5)

Decreased expression (34):
- MAST4 (microtubule associated serine/threonine kinase family member 4)
- FOSL1 (FOS like 1, AP-1 transcription factor subunit)
- IGHD (immunoglobulin heavy constant delta)
- IKZF1 (IKAROS family zinc finger 1)
- IGFBP3 (insulin like growth factor binding protein 3)
- PTPRD (protein tyrosine phosphatase receptor type D)
- TFF3 (trefoil factor 3)
- IGHM (immunoglobulin heavy constant mu)
- CXCL13 (C-X-C motif chemokine ligand 13)
- IGKV3-20 (immunoglobulin kappa variable 3-20)
- CCL2 (C-C motif chemokine ligand 2)
- TLE1 (TLE family member 1, transcriptional corepressor)
- CBR3 (carbonyl reductase 3)
- CXCL14 (C-X-C motif chemokine ligand 14)
- CXCL1 (C-X-C motif chemokine ligand 1)
- CYP24A1 (cytochrome P450 family 24 subfamily A member 1)
- MRPS2 (mitochondrial ribosomal protein S2)
- SMAD3 (SMAD family member 3)
- CEACAM5 (CEA cell adhesion molecule 5)
- HSPA8 (heat shock protein family A (Hsp70) member 8)
- DCLK1 (doublecortin like kinase 1)
- MS4A1 (membrane spanning 4-domains A1)
- TLR4 (toll like receptor 4)
- GALNT12 (polypeptide N-acetylgalactosaminyltransferase 12)
- RELB (RELB proto-oncogene, NF-kB subunit)
- AKAP7 (A-kinase anchoring protein 7)
- NRIP1 (nuclear receptor interacting protein 1)
- QPCT (glutaminyl-peptide cyclotransferase)
- IER3 (immediate early response 3)
- PRR7 (proline rich 7, synaptic)
- GRWD1 (glutamate rich WD repeat containing 1)
- UGCG (UDP-glucose ceramide glucosyltransferase)
- TFPI2 (tissue factor pathway inhibitor 2)
- NTS (neurotensin)
